MGS876 Murine age40wk heart abdominal aortic constriction 6mo ranolazine treated 2mo v control GSE25766
Mus musculus, Enrichr library SysMyo Muscle Gene Sets

Study: GSE25766
Set type: genes differentially expressed in disease samples or models against controls
Resource: http://sys-myo.rhcloud.com/

Down-regulated or lower (269):
Aacs, Abat, Abhd1, Acaa1b, Acaca, Acap1, Acly, Acp5, Acsl5, Adh1, Adig, Adipoq, Agmo, Agpat2, AI464131, AI467606, Aldh1a1, Aldh1a7, Aldh3a1, Amy1, Aoc3, Apoc1, Apoe, Aqp1, Por,
Arhgdib, Arxes2, Asns, AU040972, B2m, Bank1, Basp1, Bdh1, Bkgd, Blk, Blnk, Bpifa1, Bpifb1, Bscl2, C3, Ca3, Capg, Cbr2, Ccl5, Ccl8, Ccn2, Ccr6, Ccr7, Cd19, Cd1d1,
Cd2, Cd209b, Cd22, Cd24a, Cd37, Cd3d, Cd3g, Cd48, Cd52, Cd53, Cd74, Cd79b, Cd82, Cd83, Cd8b1, Cdo1, Cebpa, Ces1f, Cfd, Cib2, Cidea, Cidec, Clic6, Cnn1, Comt,
Coro1a, Cotl1, Cox6a1, Csrp1, Csrp2, Cstb, Ctse, Ctss, Ctsz, Cxcl13, Cxcl17, Cxcr5, Cyb561, Cyp2b10, Cyp2e1, Cyp2f2, Cytip, Ddt, Dgat1, Dhrs7c, Dnajc7, Dynlrb2, Edem1, Elovl6, Enpp2,
Fam107b, Fasn, Fcmr, Fermt3, Flna, Fmn1, Fmo1, Gimap4, Glycam1, Gnai1, Gpd1, Gpd2, Gpr18, Gpx1, H2-Aa, H2-Ab1, H2-DMa, H2-DMb2, H2-Eb1, H2-K1, H2-Oa, H2-Q6, Hamp, Hp, Idh3b,
Ifi27, Ifi27l2a, Ifi30, Ifitm1, Igha, Ighd, Ighg1, Ighg2b, Ighg2c, Ighg3, Ighm, Igkv1-117, Igkv12-46, Igkv15-103, Igkv6-15, Iglc1, Iglc2, Iglv1, Il18r1, Inmt, Irag2, Itgb2, Itpk1, Jchain, Klhl6,
Krt19, Krt8, Laptm5, Letmd1, Limd2, Lpxn, Lsp1, Ltb, Ltf, Ly6d, Ly86, Lypd2, Lyz2, Map4k1, Marcksl1, Marco, Mpeg1, Ms4a1, Ms4a4b, Msln, Muc5b, Myh11, Myo1g, Mzb1, Ncf4,
Nckap1l, Ndn, Nefl, Nherf1, Nnat, Npc2, Nupr1, Otop1, Pck1, Pcx, Pde3b, Pdlim4, Pfn1, Pgd, Pigr, Plac8, Plin2, Pnp, Pnpla3, Rbp4, Rbp7, Pon1, Pou2af1, Pparg, Ppm1m,
Prkar2b, Prkcb, Procr, Cap1, Psmb8, Psmb9, Ptpn6, Ptprc, Ptprcap, Pygl, Rassf5, Reg3g, Retn, Retnla, Rnf145, S100b, Sash3, Scd1, Scgb1a1, Scgb3a1, Scgb3a2, Sell, Selplg, Serp1, Serpina3g,
Sftpd, Sfxn1, Sh3bgrl3, Shisa5, Slc1a5, Slc24a3, Slc25a1, Slc36a2, Slpi, Sncg, Acat2, Spib, Srgn, Stk17b, Stmn2, Stmn3, Sult1d1, Swap70, Tagln, Taldo1, Tgfbi, Thrsp, Thy1, Timd4, Tkt,
Tmem176a, Tmem176b, Tmem45b, Tmem87a, Tnfrsf13b, Lcp1, Trac, Trarg1, Trbc2, Trnp1, Tspo, Txndc5, Txnip, Uchl1, Ucp1, Upk3b, Was, Wdfy4, Wfdc2
